# CELSR1

Organism: Homo sapiens
Source: CM4AI KOLF21J CRISPRi Gene Perturbation Atlas, Harmonizome

Up-regulated genes (231):
CCR6, LAMP3, LY96, KHK, LRRC61, PDILT, THBD, TLE3, WFDC1, ZNF843, TNFRSF19, EAF2, COA6, CCR3, ST18, LVRN, NBPF4, TRADD, IGDCC3, C9, AMIGO3, RBM24, ITIH2, ITGA8, SUFU,
SEC14L2, SMLR1, ZNF608, NDP, OR2AT4, OVCH1, TRPC5OS, TCFL5, MYBPHL, CSNK2A2IP, TPPP3, VPS33B, LOC124903233, CA1, FOXN4, STMND1, DYNAP, TIMD4, ZSCAN1, GNGT2, TSHZ1, MAN1C1, HES2, IRF5, H4C14,
LMNTD1, ZC3H11D, C15orf62, IFT122, LBHD2, AQP3, ADGB, KCNG4, TMEM156, PSG3, MYF6, TNFSF10, RAD51D, GAL3ST2, SLC39A2, DCST1, DMTF1, PIP, HHATL, TMEM275, UBE2J1, HS3ST6, TMEM31, HLA-DPA1, TRIM7,
CPA5, ZNF726, ANKRD22, MSX1, GFRA3, PRAP1, CYP2E1, SAA4, FPR2, CD274, NRP2, SMPD3, RFPL3, MEIG1, TRIM10, HJV, GSTT2B, SPDYE2B, SLC10A6, PTK7, SLC22A8, DRD4, CCNO, NR1I3, OOSP1,
PCDH10, NEDD9, VN1R1, OR52I2, DMTN, STK17A, TMPRSS9, TMEM215, CALML6, VAMP2, KCNK15, HRH4, FOXD1, ACE, TSSK6, TNIP3, LYPD5, RBBP4, PCYOX1, GOLGA6C, GALNTL5, KLK6, C11orf16, YTHDF3, MCM3,
GFI1B, ADAMTSL2, CATSPERD, ASIC1, SPEM2, DIRAS2, BCL2L15, NPIPB8, SMIM17, NTPCR, RSPO3, LPAR5, SCNN1B, RFWD3, PGM5, CRBN, APOB, NCAPH, SCGB3A1, KLHL41, SELENOI, INTS8, OR52P1, GCOM1, PAPPA2,
CTXND2, CA5A, ARHGEF11, VSTM1, C11orf86, NCLN, SPI1, LTB, NUPR1, ZNF202, ABCC12, GABRB3, TNRC6C, NPY2R, GPR149, DNASE1L2, TBXT, RTN4RL1, TYK2, RBP4, EYS, NUDT10, R3HDML, TMEM176A, SLAMF6,
UNC45A, MOB3A, ELOVL3, GRXCR2, LRRC31, C22orf31, CCN6, APLNR, DGAT2, SCN10A, FGF21, CDC25C, HKDC1, GNLY, HMGB4, JCHAIN, LAMA4, PTGS1, OSBPL5, MKKS, ARHGAP36, ICOSLG, UTS2, WDR38, HRG,
HBD, ALS2CL, ATP1A4, ADH1A, CHCT1, PTCRA, ACTR3C, ZPR1, LPO, MRPL4, CBX8, DENND3, RAC3, CDC27, GPBAR1, GRHPR, RPP21, RGPD2, VPS29, RPL3L, P4HTM, ABCC3, ITK, CACNG1, PPFIA1,
IRX1, NME8, KCNA7, SLC28A1, FBXO48, ERAS
